# CLCN3

Organism: Homo sapiens
Source: CM4AI KOLF21J CRISPRi Gene Perturbation Atlas, Harmonizome

Up-regulated genes (292):
ABCB5, ABCC11, ABHD15, ACACA, ACSL5, ADAM21, ADCY2, ADH6, ADRA2B, AHSG, AK5, AKR1B15, ALDH1L1, ANKRD62, APOC2, APOL6, ARHGAP15, ARHGAP32, ARSA, ARSI, ASGR2, ATXN1L, AZU1, B4GALNT4, BAIAP2L2,
BCL7A, BLNK, BRICD5, C10orf105, C19orf73, C1QTNF9, C5orf63, C6orf58, C8orf89, CARD16, CATSPERQ, CCL5, CCN1, CCNB3, CD1C, CD248, CD68, CD8A, CDC20, CDHR4, CDPF1, CEBPD, CERS3, CFAP141, CHCT1,
CHEK2, CHI3L2, CHIT1, CHRND, CLEC4C, COMMD3, CORO6, CPSF6, CRTC2, CRYBA1, CSPG4, CTDP1, CTNNB1, CTRB1, CTSE, CTXND1, CWC25, CYP3A7, CYP4A22, DDN, DEFB131B, DGAT2L6, DHH, DHX29, DIRAS2,
DNAAF10, DNAH8, DPP4, DUSP26, DUSP29, DYDC1, ECE2, ECHS1, EIF3CL, EIF5, ELMO3, ELOVL3, ENTPD8, EOLA1, EPCIP, EPHA10, ERVV-1, ETF1, FAM131C, FAM177B, FAM240A, FBP2, FBXO24, FBXO48, FGD2,
FKBP2, FNBP1, FOXE1, FRMD1, FRMPD2, FSBP, GABPB1, GAD2, GAGE10, GART, GCM1, GCSAM, GGN, GH1, GIMAP2, GLCE, GLT8D2, GPER1, GPR150, GPR55, GPR75, GPRC5A, GPX6, GRAP, GRHL3,
GSTT2B, GTSF1, H4C12, HAL, HGD, HTR4, ICAM5, IGDCC3, IL17B, IL18R1, IL23R, INPP1, IP6K3, IQCJ, IRX1, ITGAM, ITIH2, IZUMO1, IZUMO2, JHY, KCNA1, KCNJ4, KCNK7, KCNMB1, KCNN4,
KDELR3, KLK6, KMO, KSR2, LAMB2, LGSN, LHB, LHX8, LINC02798, LIPF, LMX1B, LOC124906892, LONRF2, LPAR3, LPO, LTF, LY6G5C, MAEL, MAP3K7, MAP6, MARCOL, MET, MMP3, MROH2B, MS4A6E,
MSC, MSS51, MT1A, MTTP, MUC6, MYL7, MYLK2, NAT2, NBEA, NCLN, NEGR1, NPB, NPIPB8, NPSR1, NSD3, NTMT2, NUP160, NUPR1, OR51G2, OR52H1, OR52N5, OSER1, OSTF1, OTOF, OVGP1,
P2RX1, PARP10, PDCD1, PDE11A, PDE6C, PGA5, PHETA1, PIP4P1, PLA2G12B, PLK5, PNPLA6, POMC, POPDC2, POSTN, PRPF31, PRRT4, PTK6, QRFP, RAMP3, RAP2B, RBL1, RBM44, RERGL, RGSL1, RNF167,
RSAD2, RSPH1, RUSC2, SDHAF2, SEMA4A, SERINC3, SHISA7, SIGLEC15, SLC10A6, SLC25A45, SLC26A4, SLC2A5, SLC31A2, SLC45A1, SLC7A9, SLITRK1, SMIM31, SMIM38, SMPD3, SP6, SPACA5, SPDYE2B, SPHK2, SPINT3, SRPK3,
ST3GAL3, STK11, SULT1C4, SULT2B1, SYT15, TACR2, TAF9, TAL2, TAS2R46, TBATA, TBC1D26, TBC1D7-LOC100130357, TDRD10, TEKT5, TEX38, TICAM1, TIGD3, TIMD4, TLR8, TM6SF1, TMEM235, TMEM276-ZFTRAF1, TPPP2, TRPC3, TRPC5OS,
TRPV6, TSGA10IP, TTC36, TXNRD3, UBA1, UBE2QL1, UMPS, VWC2L, WDR86, WDR97, ZCCHC12, ZEB1, ZNF285, ZNF324B, ZNF417, ZNF493, ZNF831
